Gene list: CPC006 U937 6H-akti-1/2-9.1
Species: Homo sapiens
Database: Enrichr library LINCS L1000 Chem Pert
Set type: genes differentially expressed after treatment with a drug or compound
Resource: https://clue.io/

Up-regulated or higher (101):
ALDH1A2 ADAP1 WASHC3 HSPA1L NOX4 CLU MPP3 CAPG RPA1 ZNF430 ARHGAP19 ZNF629 PRR5 IL5RA CCND1 KCNQ2 ZNF493 ACAD8 ATXN2L PRR14 IQCC PLIN3 DBI NPEPL1 MLEC
CAPZA2 RELB CALU HTR5A IGHM CCND2 XYLB PIP ITGBL1 TM4SF1 LGR5 GNL3L IL21R TBC1D1 PRPF18 CPSF4 NRXN2 CCKBR WSB2 TCF20 ADRA1A PKLR FOXM1 RREB1 GSAP
CYP1A2 PIP4K2A ABHD6 PYCR3 BNIP3 ALG12 MAPK1IP1L EXOSC4 KDELR2 AP1S1 REEP4 GAA XK ARHGEF10 CDC40 MAPRE3 KDM5B IREB2 NPHP4 ENDOU DICER1 TJAP1 DUSP7 LDHA FZD9
CD163 MIA2 ATP6V0B KAT8 P2RY2 FSD1 PDE4DIP ODAD2 ARHGAP22 MPZL1 HRC SLC25A46 MEAK7 IL16 AAGAB ULK2 CSK DEFB1 UBR7 CA3 OCEL1 CYP2E1 KNL1 UMPS WNT7A
PATJ

Down-regulated or lower (111):
COL8A1, HSPH1, JADE2, DEPDC5, GNG12, CCDC81, HMG20B, KEAP1, ADAM3A, LINC00652, BCLAF1, ARL4C, HFE, B9D2, COX15, FOXO1, ASAP3, ABLIM1, GGNBP2, FGFR2, RXYLT1, DHRS2, CHI3L1, FAM20B, BCAT2,
CEP97, EXOC6B, GATA3, BCR, CLSTN1, IGHM, NRF1, HADHB, COBLL1, ARF1, ZNF586, CAMK2A, TES, CDH11, CAPN10, SEC61A2, FEV, HCG4, APEH, BID, EML3, IKBKE, CNNM3, FBLN5, KHDC4,
ARHGAP35, SGCB, ABCF3, ATXN7L1, FAM13A, ASMT, PRKACA, NTRK2, EPAS1, CACNB1, CASP2, FAM163A, ACACB, PIN1, CDHR1, FUS, CYP27B1, MAPK13, CCDC33, MELK, CDC27, GRM2, CSTF1, FOXA2, CNOT8,
XBP1, AQP1, SNTB2, CHAT, HSD17B12, AKR1C1, SMNDC1, DLG3, CREB1, DUSP4, GUK1, C9, CLDN7, EXTL1, RGS10, TXNL4B, BMP3, BTC, GIP, GP2, ADAMTS2, YJU2, HCG4B, INTS15, TRIB1,
GFRA2, GM2A, EXOC1, PGRMC1, CASP3, APOOL, CDK1, ESS2, NALF2, EIF5A2, LPGAT1
